Organism: Homo sapiens
Source: Harmonizome dataset CM4AI KOLF21J CRISPRi Gene Perturbation Atlas
Set type: gene perturbation
Association: gene-gene perturbation associations by differential expression of gene A following perturbation of gene B
Measurement: gene expression by RNA-seq

Increased expression (273):
FGF23, EVPLL, TYRP1, WT1, SCNN1G, REN, CHIT1, GMFG, ITPKA, SIGLEC11, TMEM236, SERPINA11, ENPP3, GJA5, DUXB, ISM2, TMEM61, ZNF492, APOC2, PSKH2, EPPIN, NT5C1B, CCDC83, DNAH8, RSPH1,
IRX1, IGIP, EMCN, LGALS4, CCN5, SPAG6, SPDYE9, RGS11, ARSH, AKR1C2, OR6J1, GJB5, BTC, PRICKLE4, MS4A4A, BTBD19, GPR55, OR52A5, SLC26A1, TRIM63, GNLY, TRIM10, CRB1, SPN, TSHZ1,
PTGFR, ZNF556, GRIN2C, TAS2R19, KCNE4, MUC21, FABP12, CLEC14A, CEP295NL, PRODH2, GLRA3, PGBDF, KLLN, ASB10, KCNJ1, BMP8B, FAM90A1, WNT8A, DEFB109B, MCHR2, LTB4R2, PNLIPRP3, OR2T8, IQCF1, DOK2,
MYL10, ADAMTSL4-AS2, GATA1, GATA2, UNC93A, GBP4, PTH1R, TMEM238L, DEFB131A, CFAP107, DNAAF6, GARIN6, CBY2, SPATA46, GIPC3, ALDOB, MT3, CLEC6A, TMEM119, ZAR1L, GAGE2A, LIPC, OR2A25, FAM153A, KBTBD13,
KLHL34, PDILT, TARP, XPNPEP2, ABCC9, CD300LG, CAPN14, OASL, LRRC71, FGFBP2, SBSN, SLC12A3, C1QTNF8, LEF1, SCRT2, MEX3B, ERVFRD-1, CLDN2, SLC5A7, DQX1, PRSS56, LPAR5, FAM163A, BPIFB1, ABCA10,
ERICH6B, OR2C1, EPO, SLC7A4, SLC6A12, GJB6, POTEJ, POTEI, POTEF, TEX26, MB, PRSS57, FCN1, SERPINB11, CDC20B, C18orf63, FATE1, CRTAM, SLC38A8, NIM1K, CH25H, HMGB4, TMEM132E, FNDC9, C1orf105,
CRYBB3, PCDHGB4, MAGED4B, SPATA31E1, CHRM4, HSD17B2, PCDHGA4, BPIFC, PPP1R3A, SMIM22, CHIA, KRTAP3-1, ASCL3, CD226, APOA5, ZCCHC12, PITX1, UTS2R, SST, ABRA, FAM135B, PSD2, RHBDL1, HOPX, ATP6V0D2,
FOXE3, WFDC10A, BTG4, GOLGA8K, OR14A16, AQP1, RBM24, CETP, NUPR1, CCL18, HLA-DQA1, CLCNKA, LRRC31, ITGB2, ZC3H12C, TSKS, GCM1, CLEC4A, CLCN1, CABLES2, SLC4A1AP, CD247, ZBTB9, ZNF763, PLA2G10,
ATP6V0D1, PNPLA8, SGTB, ZNF274, MIXL1, DLK1, CDX4, CIRBP, NAA20, TEKT2, TLR5, SAPCD1, SYT15B, ALAS2, PAPPA, TRIM73, TLCD2, NOVA2, CFAP61, IRGQ, CGB7, CYB561, ATXN7L3, UPK2, SPATA13,
WDR18, RHEBL1, LGR6, NDUFA3, PCBP2, CAMKK2, PRRT1B, ABR, SCN1A, PDIK1L, GNGT1, CKMT1A, MAST2, CEP72, CDK5RAP2, SLC9A1, ADGRL3, DDX25, ABCG1, CPSF7, CEBPZOS, ADAM22, PRPSAP2, DLGAP3, SPRING1,
ARMCX2, SRGAP2C, ICOSLG, TMEM161B, KMT2C, FXYD5, RNF24, PIGT, RPL38, STUM, PDLIM1, PI4K2B, ANKS6, NUDT16, SQSTM1, BUB1, TARS1, TOP3B, NMT1, HEATR1, EAPP, BCAT1, PEDS1

Decreased expression (113):
- MMP21 (matrix metallopeptidase 21)
- TNMD (tenomodulin)
- RASD2 (RASD family member 2)
- TBXA2R (thromboxane A2 receptor)
- PRRT4 (proline rich transmembrane protein 4)
- TMPRSS7 (transmembrane serine protease 7)
- COX7A1 (cytochrome c oxidase subunit 7A1)
- HLF (HLF transcription factor, PAR bZIP family member)
- PRELP (proline and arginine rich end leucine rich repeat protein)
- HTR4 (5-hydroxytryptamine receptor 4)
- TTC36 (tetratricopeptide repeat domain 36)
- PADI1 (peptidyl arginine deiminase 1)
- GFRA3 (GDNF family receptor alpha 3)
- MFAP5 (microfibril associated protein 5)
- GRM4 (glutamate metabotropic receptor 4)
- GLIPR1L2 (GLIPR1 like 2)
- PLA2G2A (phospholipase A2 group IIA)
- TMEM275 (transmembrane protein 275)
- STYXL2 (serine/threonine/tyrosine interacting like 2)
- HLA-DMB (major histocompatibility complex, class II, DM beta)
- CRACDL (CRACD like)
- CABCOCO1 (ciliary associated calcium binding coiled-coil 1)
- PRG4 (proteoglycan 4)
- SHC4 (SHC adaptor protein 4)
- PCDH12 (protocadherin 12)
- HMGB1 (high mobility group box 1)
- CDC42EP4 (CDC42 effector protein 4)
- NCALD (neurocalcin delta)
- STK24 (serine/threonine kinase 24)
- MEX3C (mex-3 RNA binding family member C)
- RYR3 (ryanodine receptor 3)
- CHRNE (cholinergic receptor nicotinic epsilon subunit)
- RAD50 (RAD50 double strand break repair protein)
- SEPTIN6 (septin 6)
- PELP1 (proline, glutamate and leucine rich protein 1)
- ALK (ALK receptor tyrosine kinase)
- FIP1L1 (factor interacting with PAPOLA and CPSF1)
- LIPT1 (lipoyltransferase 1)
- NANOG (Nanog homeobox)
- SLCO1A2 (solute carrier organic anion transporter family member 1A2)
- ZNF189 (zinc finger protein 189)
- ASF1B (anti-silencing function 1B histone chaperone)
- PPP1R3B (protein phosphatase 1 regulatory subunit 3B)
- TAS2R31 (taste 2 receptor member 31)
- EPB41 (erythrocyte membrane protein band 4.1)
- GOLPH3L (golgi phosphoprotein 3 like)
- TMEM82 (transmembrane protein 82)
- FNDC7 (fibronectin type III domain containing 7)
- CFAP299 (cilia and flagella associated protein 299)
- C2orf72 (chromosome 2 open reading frame 72)
- ORM2 (orosomucoid 2)
- SLITRK3 (SLIT and NTRK like family member 3)
- NMU (neuromedin U)
- NEK4 (NIMA related kinase 4)
- ZNF33B (zinc finger protein 33B)
- TRMT61B (tRNA methyltransferase 61B)
- OCRL (OCRL inositol polyphosphate-5-phosphatase)
- CLTB (clathrin light chain B)
- H2AC14 (H2A clustered histone 14)
- TMEM213 (transmembrane protein 213)
- SHC3 (SHC adaptor protein 3)
- CERS2 (ceramide synthase 2)
- MUC19 (mucin 19, oligomeric (gene/pseudogene))
- VAT1L (vesicle amine transport 1 like)
- SHANK2 (SH3 and multiple ankyrin repeat domains 2)
- CIT (citron rho-interacting serine/threonine kinase)
- PRXL2C (peroxiredoxin like 2C)
- SGPP2 (sphingosine-1-phosphate phosphatase 2)
- SAPCD2 (suppressor APC domain containing 2)
- CEP85 (centrosomal protein 85)
- NRBF2 (nuclear receptor binding factor 2)
- CEP295 (centrosomal protein 295)
- C5AR2 (complement C5a receptor 2)
- ZCCHC24 (zinc finger CCHC-type containing 24)
- GARNL3 (GTPase activating Rap/RanGAP domain like 3)
- VPS36 (vacuolar protein sorting 36 homolog)
- CENPA (centromere protein A)
- ARHGDIG (Rho GDP dissociation inhibitor gamma)
- ABCB1 (ATP binding cassette subfamily B member 1)
- KCNK15 (potassium two pore domain channel subfamily K member 15)
- GDPD4 (glycerophosphodiester phosphodiesterase domain containing 4)
- NPAT (nuclear protein, coactivator of histone transcription)
- RBM42 (RNA binding motif protein 42)
- LRRCC1 (leucine rich repeat and coiled-coil centrosomal protein 1)
- DNMBP (dynamin binding protein)
- ARHGAP28 (Rho GTPase activating protein 28)
- MEST (mesoderm specific transcript)
- TRMT2A (tRNA methyltransferase 2A)
- CNN1 (calponin 1)
- SPDYE18 (speedy/RINGO cell cycle regulator family member E18)
- RBP1 (retinol binding protein 1)
- LPAR1 (lysophosphatidic acid receptor 1)
- ARFGAP1 (ARF GTPase activating protein 1)
- BUB1B-PAK6 (BUB1B-PAK6 readthrough)
- BARX1 (BARX homeobox 1)
- HYAL1 (hyaluronidase 1)
- ZNF708 (zinc finger protein 708)
- ADCY9 (adenylate cyclase 9)
- WAPL (WAPL cohesin release factor)
- OLFML2B (olfactomedin like 2B)
- HPCAL1 (hippocalcin like 1)
- SRPX (sushi repeat containing protein X-linked)
- DHX8 (DEAH-box helicase 8)
- EDA2R (ectodysplasin A2 receptor)
- SRSF11 (serine and arginine rich splicing factor 11)
- ACTN4 (actinin alpha 4)
- DDX27 (DEAD-box helicase 27)
- NANP (N-acetylneuraminic acid phosphatase)
- SEC62 (SEC62 preprotein translocation factor)
- RPH3A (rabphilin 3A)
- PAM16 (presequence translocase associated motor 16)
- ARAP1 (ArfGAP with RhoGAP domain, ankyrin repeat and PH domain 1)
- NECTIN3 (nectin cell adhesion molecule 3)

Set: GSX2
GS homeobox 2.  (NCBI Entrez Gene Database, 170825)
